ethinyl estradiol DB00977 mouse GSE280 sample 2739
Mus musculus, Enrichr library Drug Perturbations from GEO

Study: GSE280
Set type: genes differentially expressed after treatment with a drug or compound
Resource: http://www.ncbi.nlm.nih.gov/geo/

Up-regulated or higher (384):
P4ha2, Son, Fcer1g, Hdgf, Col1a1, Rpl13, Idh1, Zeb1, Hspa4, Slc16a1, Actb, Set, Dcaf1, 3110056J03Rik, Rev3l, Manf, Errfi1, Actg1, Dnaaf10, Irf2bp1, Rrbp1, Mrap, Abca1, Serinc3, Fbn1,
Sun2, Rasd1, Btf3, Atp6v0e, Wdr26, Rpl41, Higd1a, Slc66a3, Cd36, Itpkb, Bag3, Pdcd5, Selenok, F3, Sf3b1, Timm17a, Snrk, Gm12191, Ndufs3, Sorbs1, Ncor2, Clk1, Psme2, Rps27a, Bnip2,
Srm, Atp5po, Ppp1cb, Atp5mk, Adipor2, Mbtd1, Neat1, Zfhx3, Ddx17, Ap1m1, Etfb, Gdi2, Ppan, Tardbp, Cstb, Tsg101, Scoc, Crat, Atp2a2, Snu13, Slc1a5, Wnk1, Jagn1, Adh1, Eef1a1,
Snhg9, Inpp4a, Gna13, Zc3h3, Il17ra, Rlim, Ddhd2, Ca3, H2-Q7, Pebp1, Plet1, Isyna1, Atl2, Ythdf1, Actg2, Snx3, Fgfr1, Dnajc3, Gstz1, Osbpl5, Vldlr, Rab18, Tpm2, Anxa11, Micos10,
Snx5, HIST1H2AP, Becn1, Ahnak, Ran, Klf4, Snhg1, Cox8a, Cyp2e1, Herpud1, Ywhag, Tia1, Adcy6, Naca, Igfbp7, Baz1b, Enpp2, Sidt2, Midn, Pth1r, Rhou, Adissp, Pmp22, Notch1, Calu,
Marchf6, Matr3, Ifrd2, Slc25a17, Ctsb, Marcksl1, Srsf2, Scd2, Mrfap1, Ube2r2, Lamc1, Rbbp6, Rpn1, Twist2, Hspa8, Adipoq, Ak2, Apbb2, Mmp2, Gnas, Gnl3, Prkaca, Chmp4b, Lbr, Brox,
Hsp90aa1, Hnrnpk, Lpp, Kif5b, Ca2, Me1, Glrx3, Prap1, Mt2, Mgll, Pfkfb3, Tmem259, Rbm39, Uqcrq, Ifi27, Gga2, Plod3, Tmed2, Pcf11, Lrrc8a, Ckb, Kdelr1, Il6st, Eea1, Gbp7,
Cltc, Ivns1abp, Stat3, Cd93, Ogn, Pgm2, Ugcg, Larp1, Ccn2, Clic4, Kctd12, Srrm1, Srsf6, Ier2, Prdx1, Rab14, Prkar1a, Golga7, Eef1d, Mat2a, Hnrnpm, MARC2, Txn1, Cbfb, Nt5dc3,
Ctnna1, Sf3b3, Tmem50b, Csnk1a1, Eif4g2, Kmt2e, Sec61g, Copg1, Top1, Ndufb5, Ybx1, Rrs1, Col4a2, Hba-a1, Sacm1l, Srsf7, Cox6c, Arxes2, Lsm14a, Rpl7a, Myo1c, Hnrnpa3, Zfp871, Dusp6, Fermt2,
Ddx3x, Zfp36, Ncor1, Dab2ip, Zfp644, Cggbp1, Sumo2, Gm10221, 4833439L19Rik, Prxl2a, Cnot6l, Slc41a1, Nr2c2ap, Dynlt1a, Hif1a, Pim1, Col15a1, Clta, Atf4, Cdkn2c, Lpgat1, Vamp8, Eif2s3x, Hnrnpa0, Cndp2,
Erdr1x, Surf4, Med24, Scd1, Plekha5, Rps27, Rpl37, Klf2, Rnf4, Ndufb7, G3bp2, Tnfrsf1a, Timm8b, Net1, Rbp4, Vegfa, Acly, Aldoa, Fabp4, Psma3, Tmem109, Psma6, Adamts1, Rgl3, Mdh2,
Cep170, Ldah, Ralgds, Eln, Socs1, Rnf11, Cryab, Kmt2a, Ptpn1, Wbp2, Tmem68, Ptp4a1, Zfp91, Ccnd2, Arl8a, Plxnd1, C3, Fstl1, Zfp148, Hba-a2, Pdgfra, Synpo, Ppp4r2, Tm9sf3, Hnrnpll,
Ndufa5, Rpl39, Bag2, Eif4a1, Lpl, Rbm15, Capza1, Rpl36, Cpe, Taldo1, Zfand5, Rbm3, Eif1b, Srsf11, Bcl2l11, Polr2a, Kmt5a, Macf1, Arhgap21, Otud7b, Rps15a, Purb, Timm23, Socs3, Lrrc58,
Lyz2, Uqcr11, Col4a1, GM19558, Tfcp2l1, Adrb2, Scamp1, Btg2, Cdk2ap1, Rcl1, Anxa7, Ackr3, Ppp1r15b, Rab5if, Atxn2, AA409749, Ago2, Smarcc1, Timm9, Zfp961, Pkd2, Adrm1, Atp1a1, Ik, Uba1,
Litaf, Ddx27, Ythdc1, Nfib, Ubr5, Cfl1, Hk1, 5730408K05Rik, Hsph1, Phf1, Pim3, Nmd3, Prnp, Uqcrfs1, Smad1, Acat1, Fam120a, Pdap1, Grwd1, Psmb7, Scp2, Efnb3, D430019H16Rik, Metap1, Retn,
Gadd45a, Pgd, Ubc, Zbtb20, Furin, Senp3, Snrnp27, Myl6, Egr1

Down-regulated or lower (216):
Aco2, Acta1, Akr1a1, Aldh2, Amotl2, Anxa8, Ap1s1, Aph1a, Aplp2, Apoe, Arf1, Arf5, Por, Arpc3, Arrb1, Atf5, Atox1, Atp5f1c, Atp5mc1, Atp6ap1, Bin1, Brk1, Bsg, Capzb, Cavin1,
Cbx6, Cd59a, Cd63, Cd82, Cdc37, Cdipt, Chd4, Chic2, Cnn1, Cnn3, Cope, Cops6, Cox6a1, Crip2, Csrp1, Ctdsp2, Ctss, Cyp2f2, Dazap2, Dbndd2, Dctn1, Dynll2, Dynlt2a3, Eef1g, Efnb2,
Eif3h, Eif3k, Eif4b, Epn1, Erh, Ero1a, Fau, Fcgrt, Ftl1, Gabarap, Gapdh, Glrx, Gm12481, Gng11, Got2, Gstm1, Gsto1, Gtf2i, H2-Aa, H2-L, H2-T11-ps, H2az2, Hsbp1, Hspb1, Htra2,
Igf2, Inmt, Inppl1, Kcnj8, Kdelr2, Krt19, Laptm4a, Ldhc, Lipe, LOC100504949, Lsp1, Ly6e, Map1lc3a, Mbd3, Mbtps1, Mfap2, Mfge8, Mmp14, Morf4l1, Mprip, Psap, Myh11, Myh9, Ndufb1, Ndufb11,
Ndufb3, Ngef, Npm3, Nsa2, Numa1, Oaz1-ps, Oaz2, Pdha1, Pdia3, Pea15a, Penk, Phb2, Plat, Pnkd, Poldip3, Pole4, Polr2m, Ppp1ca, Prdx6, Prelid1, Prkcsh, Prm1, Prmt1, Psmd3, Psmd4,
Ptms, Ptprf, Rab8a, Rbbp4, Rgs2, Riok3, Rp9, Rpl10, Rpl12, Rpl18, Rpl19, Rpl22, Rpl22l1, Rpl23, Rpl23a, Rpl29, Rpl32, Rpl34, Rpl36a, Rpl5, Rpl7, Rpl8, Rpl9, Rplp0, Rplp1,
Rps13, Rps15, Rps16-ps2, Rps18, Rps19, Rps2, Rps2-ps6, Rps26, Rps28, Rps29, Rps4x, Rps5, Rpsa, Rras, Rtcb, Rtn3, S100a11, S100a6, Sec61a1, Sem1, Sgip1, Slc25a1, Slc25a4, Slc27a1, Slc29a1,
Slc9a1, Smcp, Smim14, Smpd2, Snrpb, Snrpd2, Sod1, Sprr2a1, Sqstm1, Add1, Srsf5, Stk25, Stom, Stx2, Tagln, Tax1bp3, Tbrg1, Tecr, Tgfbi, Tgm2, Tm4sf1, Tmem176a, Tnnc2, Tpi1, Tpm1,
Trak1, Trim25, Tuba1a, Ube2s, Ubqln2, Ugt1a10, Uqcr10, Uqcrc1, Vdac1, Vkorc1, Wdr45, Wfdc2, Xbp1, Ypel3, Ywhaz, Zscan26
